Organism: Homo sapiens
Source: Harmonizome dataset CM4AI KOLF21J CRISPRi Gene Perturbation Atlas
Set type: gene perturbation
Association: gene-gene perturbation associations by differential expression of gene A following perturbation of gene B
Measurement: gene expression by RNA-seq

Increased expression (233):
ABCC9, GLUD2, ATG9B, CASP5, DRICH1, CLEC19A, PDZD9, WT1, FFAR4, PAX7, SLC15A5, SCGB3A1, SPATA31A6, SELPLG, NYAP2, VCX2, DNAJC5G, SLC6A1, SLC26A7, DUXB, SERPINA12, IGFL2, BTN1A1, APOA2, LRG1,
LONRF3, BHMT2, ATOH8, KCNU1, EMCN, SNAI2, CACNG3, AOC1, IL17B, TMEM88, GMNC, NUDT18, TUBB1, ALPK2, THRSP, ADAMTSL5, SFTPB, F7, CD68, CRH, CX3CR1, TMEM89, XCR1, EXOC1L, AVPR1B,
LTB4R2, AANAT, CD300LF, ACER1, SRGN, LMNTD1, FOXC1, SPATA25, OR51M1, ZNF726, DDC, ZNF593OS, CD8B2, SMIM45, EZHIP, IQCN, DIPK1C, CCN6, LBHD2, PHF24, EIF2S3B, LY6K, IMPG1, TMIE, WDR38,
PTPRQ, MTNR1B, FPR3, TBX20, HBA2, SLC22A11, PLVAP, XPNPEP2, TUBA3D, TNFRSF14, PARVG, DLK2, ACE2, LGSN, GDF6, GTSF1, BARX1, RASAL3, HAPLN2, MSX1, HLX, SLCO1C1, KLK15, SERPINB10, DLX3,
OR56A3, PRTN3, CFI, LHX5, OR8B8, PLCD4, CSDC2, RSAD2, HMGB4, ORM1, PYHIN1, LGALS14, NKX6-2, HS3ST6, RSPH10B2, C11orf96, AQP4, IL1B, PROK1, WNT7A, VSTM1, IRGM, APOC3, NPBWR1, PKDREJ,
HAVCR1, CFAP61, NT5DC4, GDPD3, CTAGE4, CXCR2, SYNGR4, CLRN3, PHOSPHO1, LY6G6C, ADGRF5, SLITRK1, PPEF2, FUT3, MEPE, APOL4, SMPD3, ITPKA, TRPM1, SLC36A2, SYTL5, TMEM156, GOLGA8T, PTPN7, NUTM2A,
PCSK1, C11orf42, FAIM2, ONECUT3, TYR, IGIP, SMYD1, CHRFAM7A, CASQ1, PDCD1, SUN5, NUTM2D, HLA-DMB, DRD4, LARP4B, EPN3, ZNF687, BICD1, C1orf50, TBCEL, PCBP3, SIK3, USE1, RHOBTB1, IFT54,
TMEM39B, SNRPD2, ADPRM, CDR2, CERCAM, PHPT1, HDAC5, MAGOH, ASB9, ABCF3, C19orf67, BRD2, RTBDN, F11, BEST2, CLCNKA, PILRA, PDYN, CNTNAP4, BRINP2, PHF1, AGBL1, PPP3CC, MEX3A, IKZF3,
SPATA32, RHOH, LLGL2, MYOCOS, CLC, ERCC3, LEPROT, PPM1F, CLIP3, ZNF19, TTLL12, PITPNA, EPS8, ZNF585B, HDAC7, PCYT1B, APOBEC2, GCNT7, TMTC3, PARP14, B4GALT6, ADRA2C, H2AC25, PEX39, IMP3,
ALS2, TYW1B, ARHGAP23, ITCH, TATDN1, ADCY6, ECSIT, RTN4IP1

Decreased expression (107):
- FBXO43 (F-box protein 43)
- DOK4 (docking protein 4)
- TMEM102 (transmembrane protein 102)
- SLC5A12 (solute carrier family 5 member 12)
- TTC19 (tetratricopeptide repeat domain 19)
- GABRA2 (gamma-aminobutyric acid type A receptor subunit alpha2)
- SPAST (spastin)
- INHBC (inhibin subunit beta C)
- PTGS1 (prostaglandin-endoperoxide synthase 1)
- IL1R1 (interleukin 1 receptor type 1)
- GGN (gametogenetin)
- ALOX15 (arachidonate 15-lipoxygenase)
- OXER1 (oxoeicosanoid receptor 1)
- SPINK1 (serine peptidase inhibitor Kazal type 1)
- PIRT (phosphoinositide interacting regulator of transient receptor potential channels)
- ANXA1 (annexin A1)
- TMPRSS7 (transmembrane serine protease 7)
- HBZ (hemoglobin subunit zeta)
- OR9H1 (olfactory receptor family 9 subfamily H member 1 (gene/pseudogene))
- FER1L6 (fer-1 like family member 6)
- GPR6 (G protein-coupled receptor 6)
- OVGP1 (oviductal glycoprotein 1)
- ZNF492 (zinc finger protein 492)
- PRB2 (proline rich protein BstNI subfamily 2)
- FBLN7 (fibulin 7)
- NOD2 (nucleotide binding oligomerization domain containing 2)
- IDO2 (indoleamine 2,3-dioxygenase 2)
- PRSS36 (serine protease 36)
- ABCC11 (ATP binding cassette subfamily C member 11)
- KCNJ15 (potassium inwardly rectifying channel subfamily J member 15)
- MYZAP (myocardial zonula adherens protein)
- SYT15B (synaptotagmin 15B)
- C2CD4D (C2 calcium dependent domain containing 4D)
- KLHDC1 (kelch domain containing 1)
- ACKR3 (atypical chemokine receptor 3)
- MLIP (muscular LMNA interacting protein)
- IGSF6 (immunoglobulin superfamily member 6)
- SPMIP3 (sperm microtubule inner protein 3)
- NOTCH2NLB (notch 2 N-terminal like B)
- CDH22 (cadherin 22)
- DUSP13B (dual specificity phosphatase 13B)
- PNMA8B (PNMA family member 8B)
- SERINC4 (serine incorporator 4)
- PDF (peptide deformylase, mitochondrial)
- CAPN9 (calpain 9)
- CMKLR1 (chemerin chemokine-like receptor 1)
- ZNF366 (zinc finger protein 366)
- TSLP (thymic stromal lymphopoietin)
- POTEI (POTE ankyrin domain family member I)
- FAAH2 (fatty acid amide hydrolase 2)
- TGFBR3 (transforming growth factor beta receptor 3)
- CRYBA4 (crystallin beta A4)
- CYTH3 (cytohesin 3)
- FCGBP (Fc gamma binding protein)
- TRDN (triadin)
- L3HYPDH (trans-L-3-hydroxyproline dehydratase)
- C6orf47 (chromosome 6 open reading frame 47)
- TRAF1 (TNF receptor associated factor 1)
- FASN (fatty acid synthase)
- RHBDL1 (rhomboid like 1)
- LETM1 (leucine zipper and EF-hand containing transmembrane protein 1)
- CFAP90 (cilia and flagella associated protein 90)
- C1QTNF2 (C1q and TNF related 2)
- PSMC6 (proteasome 26S subunit, ATPase 6)
- RNH1 (ribonuclease/angiogenin inhibitor 1)
- MPC2 (mitochondrial pyruvate carrier 2)
- SIGLEC10 (sialic acid binding Ig like lectin 10)
- RBBP5 (RB binding protein 5, histone lysine methyltransferase complex subunit)
- MACROH2A2 (macroH2A.2 histone)
- ZFPM2 (zinc finger protein, FOG family member 2)
- NUTF2 (nuclear transport factor 2)
- CORT (cortistatin)
- NME5 (NME/NM23 family member 5)
- APCDD1L (APC down-regulated 1 like)
- ZNF283 (zinc finger protein 283)
- TAPBP (TAP binding protein)
- RAVER2 (ribonucleoprotein, PTB binding 2)
- GALR1 (galanin receptor 1)
- NTMT2 (N-terminal Xaa-Pro-Lys N-methyltransferase 2)
- PIAS3 (protein inhibitor of activated STAT 3)
- MED13L (mediator complex subunit 13L)
- CSTF3 (cleavage stimulation factor subunit 3)
- GEMIN7 (gem nuclear organelle associated protein 7)
- MAP3K14 (mitogen-activated protein kinase kinase kinase 14)
- WDR43 (WD repeat domain 43)
- HPCAL4 (hippocalcin like 4)
- GSTM2 (glutathione S-transferase mu 2)
- AKR1C1 (aldo-keto reductase family 1 member C1)
- ACE (angiotensin I converting enzyme)
- LOC124904542 (uncharacterized LOC124904542)
- MST1R (macrophage stimulating 1 receptor)
- GTF2A1L (general transcription factor IIA subunit 1 like)
- PSME3 (proteasome activator subunit 3)
- PPARGC1B (PPARG coactivator 1 beta)
- PTPRN (protein tyrosine phosphatase receptor type N)
- TMED9 (transmembrane p24 trafficking protein 9)
- ZNF790 (zinc finger protein 790)
- ADIPOR2 (adiponectin receptor 2)
- TEF (TEF transcription factor, PAR bZIP family member)
- PTPDC1 (protein tyrosine phosphatase domain containing 1)
- SMURF1 (SMAD specific E3 ubiquitin protein ligase 1)
- PRTFDC1 (phosphoribosyl transferase domain containing 1)
- COG6 (component of oligomeric golgi complex 6)
- SIKE1 (suppressor of IKBKE 1)
- ALDH1A3 (aldehyde dehydrogenase 1 family member A3)
- EMD (emerin)
- USP45 (ubiquitin specific peptidase 45)

Gene list: ZNF354C
zinc finger protein 354C.  (NCBI Entrez Gene Database, 30832)
